SOS1
Homo sapiens, Harmonizome dataset CM4AI KOLF21J CRISPRi Gene Perturbation Atlas

son of sevenless homolog 1 (Drosophila). This gene encodes a protein that is a guanine nucleotide exchange factor for RAS proteins, membrane proteins that bind guanine nucleotides and participate in signal transduction pathways. GTP binding activates and GTP hydrolysis inactivates RAS proteins. The product of this gene may regulate RAS proteins by facilitating the exchange of GTP for GDP. Mutations in this gene are associated with gingival fibromatosis 1 and Noonan syndrome type 4. [provided by RefSeq, Jul 2008] (NCBI Entrez Gene Database, 6654)

Set type: gene perturbation
Association: gene-gene perturbation associations by differential expression of gene A following perturbation of gene B
Measurement: gene expression by RNA-seq

Increased expression (253):
SLFN11 MBLAC1 ZNF467 HGF UPB1 TNFSF15 MRPL53 CYP4A11 CABS1 GJB4 AIFM3 CSTL1 UGT1A8 ADRB2 ENPP6 MYBPHL CHADL SLC6A1 GIP GPR52 LIPN SCN2A ALOX15 SLC46A2 MAGEA2
PAX3 ADAM33 C6orf58 ATOH7 MPL LGALS9 MYO1A CYP27B1 TNFSF9 ITIH2 ALDH8A1 LEP FAM161B CYSRT1 B3GNT8 MUC20 DMRTC1B MSC ASB14 SFXN3 REN CXCL2 HAS1 GNAT2 C9orf152
TNS4 HBZ RBP4 SRL CIMAP2 SMIM38 ERVW-1 PLG PTH1R OTOF AVPR1A TMIGD1 APOBEC3G LMNTD1 IGSF22 PAPOLB CLXN CALHM5 SPDYE8 TBC1D3I CPNE8-AS1 C17orf114 MDFIC2 GNG5B GREP1
H3C14 MPIG6B VXN CCDC187 CYLC1 MYL10 LY6K ZIC4 NPIPB9 HEMK1 CBLN3 ANXA13 OLAH WNT11 CCR6 ERVFRD-1 CCDC17 RHOXF2 TLR1 LEF1 ABCA9 SYT15 CNTN6 NPIPB7 ZAR1L
SAMD11 C3 TACR2 CCR3 GJD3 NELFCD LOX CORIN GFI1B GML OLFML1 FRAT1 CDH10 CLEC4C TRIM55 DRD2 ISL1 COMP KLK15 ERICH6B BPIFB1 CTF1 AKR1B15 SHOX2 LCNL1
CLDN34 UBQLNL OTC THTPA NOX3 HCK ILDR2 HLA-DOB FAIM2 ERVV-1 XRCC6 ADCY4 IL25 PCDH20 CNR2 GBX1 WNT4 CCDC78 C1orf105 EFCC1 GPR12 ITGB7 PIP NOTCH4 HTR1B
GPR62 PLCD4 GPHA2 CSF1R HMGB4 SLC17A3 TMPRSS12 PADI6 CMTM5 XCR1 SDSL TGM1 FZD1 TMIGD3 SUN3 TRAM1L1 PLGLB1 TTC34 TTC36 CYP3A43 TMPRSS13 MSANTD1 NGFR MYOZ2 CHRDL2
EBF3 ACOX2 TTBK1 ZNF648 APOD ZNF365 ZMYND10 KRT15 HSD17B2 PXYLP1 FEZF1 TOMM20L LRRC47 HPN MED12L P2RY12 DHCR24 FBXL2 BCAM ACOXL EGFR PFN2 MFN1 BZW1 COPS5
EFNA2 ARVCF CABLES1 SLC68A1 CCDC47 PBK CC2D2B TLK2 PLEKHB2 TBC1D12 NEMP1 TMEM140 CENPO SNRPA AP5M1 CFAP61 TCEANC MDP1 HERC1 NFXL1 SNRK MGA WDR48 KLHL18 SCAF11
METTL14 TCL1A CGNL1 OXCT1 DDX10 AHCY CD72 MAGI1 MKRN2 PCSK5 EPHA7 ADD1 ITPR3 KIF16B DNASE2 C1D KRIT1 MED14 POLA2 ATP6V0E1 CDYL2 H2AC12 RNF180 RXFP1 UBXN11
SETD3 ABI2 ESYT3

Decreased expression (124):
- DRICH1 (aspartate rich 1)
- SCN7A (sodium voltage-gated channel alpha subunit 7)
- SGK2 (serum/glucocorticoid regulated kinase 2)
- TMEM81 (transmembrane protein 81)
- WNT5A (Wnt family member 5A)
- NPY (neuropeptide Y)
- AHSG (alpha 2-HS glycoprotein)
- CFAP52 (cilia and flagella associated protein 52)
- TRPM8 (transient receptor potential cation channel subfamily M member 8)
- KCND1 (potassium voltage-gated channel subfamily D member 1)
- ZNF600 (zinc finger protein 600)
- POM121L2 (POM121 transmembrane nucleoporin like 2)
- OAF (out at first homolog)
- GHRHR (growth hormone releasing hormone receptor)
- TINCR (TINCR ubiquitin domain containing)
- TMPRSS11F (transmembrane serine protease 11F)
- FPR3 (formyl peptide receptor 3)
- KCNRG (potassium channel regulator)
- PCDHA5 (protocadherin alpha 5)
- CBLN1 (cerebellin 1 precursor)
- ATP8B4 (ATPase phospholipid transporting 8B4 (putative))
- GNRHR (gonadotropin releasing hormone receptor)
- HYPK (huntingtin interacting protein K)
- SPMAP2L (sperm microtubule associated protein 2 like)
- NR4A3 (nuclear receptor subfamily 4 group A member 3)
- DUSP9 (dual specificity phosphatase 9)
- ZNF471 (zinc finger protein 471)
- CXCR4 (C-X-C motif chemokine receptor 4)
- TMEM255A (transmembrane protein 255A)
- ADAM8 (ADAM metallopeptidase domain 8)
- LMX1B (LIM homeobox transcription factor 1 beta)
- SPATA45 (spermatogenesis associated 45)
- SULT1A3 (sulfotransferase family 1A member 3)
- CCDC88B (coiled-coil and HOOK domain protein 88B)
- LDB3 (LIM domain binding 3)
- CPEB2 (cytoplasmic polyadenylation element binding protein 2)
- PANK4 (pantothenate kinase 4 (inactive))
- MEIS2 (Meis homeobox 2)
- CALM1 (calmodulin 1)
- SEMA6C (semaphorin 6C)
- CD82 (CD82 molecule)
- ZNF768 (zinc finger protein 768)
- DDX51 (DEAD-box helicase 51)
- CFL1 (cofilin 1)
- PLXDC2 (plexin domain containing 2)
- FAT3 (FAT atypical cadherin 3)
- MN1 (MN1 proto-oncogene, transcriptional regulator)
- TOM1L2 (target of myb1 like 2 membrane trafficking protein)
- MDH1 (malate dehydrogenase 1)
- SOS1 (SOS Ras/Rac guanine nucleotide exchange factor 1)
- CCNA2 (cyclin A2)
- NUDT22 (nudix hydrolase 22)
- PHF11 (PHD finger protein 11)
- GTF2E1 (general transcription factor IIE subunit 1)
- ZNF823 (zinc finger protein 823)
- REL (REL proto-oncogene, NF-kB subunit)
- FZD4 (frizzled class receptor 4)
- ACP1 (acid phosphatase 1)
- NDUFA7 (NADH:ubiquinone oxidoreductase subunit A7)
- DUS3L (dihydrouridine synthase 3 like)
- COPS9 (COP9 signalosome subunit 9)
- COX6A1 (cytochrome c oxidase subunit 6A1)
- BSCL2 (BSCL2 lipid droplet biogenesis associated, seipin)
- PFN1 (profilin 1)
- PAIP2B (poly(A) binding protein interacting protein 2B)
- DCAF6 (DDB1 and CUL4 associated factor 6)
- MAP1S (microtubule associated protein 1S)
- FBLN5 (fibulin 5)
- ZNF233 (zinc finger protein 233)
- SLC39A10 (solute carrier family 39 member 10)
- ARIH2 (ariadne RBR E3 ubiquitin protein ligase 2)
- SSX2IP (SSX family member 2 interacting protein)
- MON1A (MON1 vesicular trafficking associated A)
- NFKBIE (NFKB inhibitor epsilon)
- UBE2L3 (ubiquitin conjugating enzyme E2 L3)
- PPARG (peroxisome proliferator activated receptor gamma)
- ZC3HC1 (zinc finger C3HC-type containing 1)
- STX1A (syntaxin 1A)
- MAFB (MAF bZIP transcription factor B)
- UQCRHL (ubiquinol-cytochrome c reductase hinge protein like)
- NUF2 (NUF2 component of NDC80 kinetochore complex)
- FYB2 (FYN binding protein 2)
- SLC49A3 (solute carrier family 49 member 3)
- RNF113A (ring finger protein 113A)
- SNORC (secondary ossification center associated regulator of chondrocyte maturation)
- TYMP (thymidine phosphorylase)
- IDH2 (isocitrate dehydrogenase (NADP(+)) 2)
- STAC3 (SH3 and cysteine rich domain 3)
- PTPRN (protein tyrosine phosphatase receptor type N)
- BTBD17 (BTB domain containing 17)
- AGBL2 (AGBL carboxypeptidase 2)
- IFIT1 (interferon induced protein with tetratricopeptide repeats 1)
- NPIPB6 (nuclear pore complex interacting protein family member B6)
- DPY19L2 (dpy-19 like 2)
- VEZF1 (vascular endothelial zinc finger 1)
- NCAN (neurocan)
- SP140 (SP140 nuclear body protein)
- GCNA (germ cell nuclear acidic peptidase)
- CALR (calreticulin)
- LETM1 (leucine zipper and EF-hand containing transmembrane protein 1)
- NDN (necdin, MAGE family member)
- RHEB (Ras homolog, mTORC1 binding)
- KRT18 (keratin 18)
- CCDC124 (coiled-coil domain containing 124)
- PACS2 (phosphofurin acidic cluster sorting protein 2)
- PPP2R2C (protein phosphatase 2 regulatory subunit Bgamma)
- SNX14 (sorting nexin 14)
- ECSIT (ECSIT signaling integrator)
- TSACC (TSSK6 activating cochaperone)
- PTCHD4 (patched domain containing 4)
- ERP29 (endoplasmic reticulum protein 29)
- PKMYT1 (protein kinase, membrane associated tyrosine/threonine 1)
- B3GNT7 (UDP-GlcNAc:betaGal beta-1,3-N-acetylglucosaminyltransferase 7)
- RHBDF2 (rhomboid 5 homolog 2)
- ETNK1 (ethanolamine kinase 1)
- RTN2 (reticulon 2)
- IFITM1 (interferon induced transmembrane protein 1)
- ARMC3 (armadillo repeat containing 3)
- SLC66A1 (solute carrier family 66 member 1)
- MED18 (mediator complex subunit 18)
- RABEP2 (rabaptin, RAB GTPase binding effector protein 2)
- SAMD3 (sterile alpha motif domain containing 3)
- CLTA (clathrin light chain A)
- UBE2E3 (ubiquitin conjugating enzyme E2 E3)
